Silenced gene: CTHRC1
Species: Homo sapiens
Database: CM4AI KOLF21J CRISPRi Gene Perturbation Atlas, Harmonizome

Up-regulated genes (241):
ABCB11, ABHD15, ACOX2, ACTL10, ADGRD1, ADPRHL1, AKR1C2, ALG1, APBB1IP, ARHGEF38, ARMC9, ASTL, ATP13A4, ATP23, B3GNT8, BAALC, BANF2, BBOF1, BGN, BICC1, BNC1, BPHL, BRICD5, BSG, C1orf122,
C7orf78, CACNG2, CALB2, CAPN9, CATSPERD, CCDC9B, CCR6, CCR7, CD274, CELA2A, CEMP1, CFAP221, CFAP263, CFAP73, CH25H, CLCNKA, CMPK2, CR1, CRYGN, CTCFL, CYP2C19, DCAF12L2, DCDC2B, DCLK3, DCTN3,
DEFB131B, DEPP1, DISP2, DUOXA1, DYDC1, EPCIP, EPSTI1, ERAP2, ERVFRD-1, ETV3L, EXOC3L1, F7, FAIM, FAM177B, FAM209A, FAM237B, FAM90A1, FCGR2A, FCN3, FDXACB1, FETUB, FFAR4, FOXF1, GABARAPL1, GABBR1,
GADL1, GASK1B, GIMAP4, GJA9, GMNC, GNAT2, GNGT2, GPER1, H1-1, H2AC1, HBZ, HCN2, HES7, HEY1, HSD17B13, HSF5, IDO2, IFI6, IFT38, IFT70A, INKA1, ITGAL, ITGAM, ITIH6, ITK,
KCNA6, KCNE1, KCNJ2, KLC3, KLHL6, KLK5, KRT86, LBP, LECT2, LINC02798, LOC124902436, LOC124906010, LRTM3, MAEL, MAFK, MAPK13, MBD3L3, MC4R, MEPE, METTL1, MISP, MOG, MOV10L1, MPL, MS4A12,
MT3, MUC16, MYL3, MYLK2, MYMK, NAB1, NAT8, NHLH1, NIPSNAP2, NLRP14, NLRP2, NPIPA6, NPIPB7, NPY2R, NT5C1B, NUP210L, NUTM2D, OR4D1, OR8A1, OTOF, OTUD1, PAQR6, PARVG, PCDHGC3, PGC,
PLA2G12B, PLCZ1, PNLIPRP3, POLR3A, PRAM1, PRELID3B, PRRT1B, PTCRA, PTK6, RAB36, RAB6C, RAMACL, RASGRP3, RBBP8NL, RBM24, RBPMS, REN, RERGL, RFPL1, RGS8, RHOC, RHOT2, RIN2, RLBP1, RNF10,
RNF148, ROPN1B, RSPO3, SAMD11, SAMD4A, SCARA3, SCNN1D, SCT, SEC14L3, SERPINB2, SERPINB3, SERPINB5, SERPINE3, SFTA2, SFXN3, SH2D6, SHISA3, SHTN1, SIGLEC7, SIRT2, SLC11A2, SLC13A3, SLC22A11, SLC29A4, SLC38A3,
SLC8A3, SMIM29, SMIM5, SORL1, SPATA22, SPDYE17, SPMIP2, SRRM5, SSH3, SYPL2, TBX15, TCL1B, TCP11L2, TDRD10, TEKT5, TM4SF20, TMEM121, TMEM191C, TMEM217, TMPRSS11F, TNFSF13, TOPAZ1, TPPP, TPTE, TRPM1,
TRPM3, TRPM5, TSGA10IP, UGT1A8, UQCRHL, VPS26C, VWF, WAS, WFDC11, WNT8A, YPEL4, ZBTB16, ZNF467, ZNF513, ZNF628, ZNF750
